Gene list: GSE116299 6 V 1 FOLIC ACID MOUSE
Species: Mus musculus
Database: Enrichr library RummaGEO DrugPerturbations 2025
Study: GSE116299
Set type: genes differentially expressed after treatment with a drug or compound
Resource: https://rummageo.com/

Up-regulated or higher (185):
Cept1, Zbtb44, Tmem213, Map4k3, Mier1, Srsf3, Heca, Ca8, Mpzl2, Ccdc120, Klhl24, Cbx3, Acss3, Fcho2, H3-3B, Ppp1r9a, Edn1, Cd53, Cdk10, Wdfy4, Epc2, Stx7, Fam76b, Zc3h14, Samtor,
Fnip1, Klf11, Sp100, Dennd5b, Pcnp, Ppid, Mrtfb, Cant1, Chodl, Tmpo, Stradb, Trip12, Entrep1, Crip2, Fam3c, Cbx7, Gpbp1, Nfib, Pdlim5, Slc16a7, Etfbkmt, Marchf7, Nedd4l, Tgfbr3, Nsmf,
Nhlrc2, Pknox1, Rin2, Slc35f2, Frg1, Igsf8, Nr1d1, Ypel2, Aopep, Aatk, Sik1, Dpp4, Zfp639, Dazap2, Nfx1, Nck2, Tut4, Rasal3, Il15, Pglyrp2, Reep3, Txndc16, Nr1d2, Saxo6, Noxa1,
Bcl2l14, Degs1, Mark1, Hace1, Dapp1, Syt9, Tc2n, Mllt10, Tmem64, Ube2l6, Ncoa3, Lhx9, Tlr4, Cd81, Hmgb1, Cadm1, Fam234b, Efna1, Anxa4, Pid1, Adora3, Tbce, Asgr2, Dach2, Dync1i2,
Gprasp1, Fam124a, Abcc3, Fubp1, Secisbp2l, Arpc1b, Swap70, Txndc9, Actr8, Sms, Slc26a1, Cables1, Foxo3, Ino80d, Rassf10, Ube2b, Crebzf, Traf1, Oscp1, Vill, Pdcd10, Add1, Hoxa10, Zfp36l1, Aifm3,
Tef, Tmem45a, Zc3h6, Lgr4, Slc25a36, Crebrf, Tspan15, Cdc14a, Cracdl, U2surp, Pcmtd2, Sfxn4, Runx1, Ccdc82, KIAA1217, Vsig10, Pard3, Rnf167, Oplah, Ddx52, Hsd17b11, Togaram1, Cxcr6, Cnot6l, Gas6,
Rnf43, Mylip, Upk1b, Abca1, Nsmce4a, Srsf7, Ntn4, Atp8b4, Ifrd1, Mib2, Epb41l4b, Ids, Nostrin, Cirsr, Pik3r1, Prxl2c, Zdhhc20, P2rx7, Efnb2, Cirbp, Fosl2, Pik3ip1, Sp3, Odf2l, Zfand5,
Zfx, Rabgef1, Cyp19a1, Slc16a11, Rif1, Rdh10, Trmt11, Tmem229a, Jade1, Tax1bp3

Down-regulated or lower (620):
Slc30a7, Anln, Rab38, Flrt3, Abhd15, Tmem214, Cnih1, Mfsd2a, Pknox2, Lmtk2, Ipo4, Thbs4, C1galt1, Slc35c1, Uba5, Dhrs1, Aldh1l1, Ddit4, Nfil3, Crabp1, Slc11a2, Slc35f5, H13, Gpx3, Tekt5,
Slc17a9, Prom2, Clptm1l, Txndc5, Trim27, Impdh1, Preb, Slc35h1, Cbs, Slc39a6, Ybx3, Nudt22, Ncaph, Hspa5, Cpne5, Kel, Ssr2, Pigs, Ccn2, Acox3, Rnf157, Eef1b2, Ttc7b, Nkx3-1, Spcs1,
Nbr1, Depdc5, Elovl1, Cyp51, Cmpk1, Gipr, Ndufa1, Ppa1, Slc12a2, Sec16a, Mogs, Abo, Kdelr1, Slc38a10, Klhdc10, Tln2, Foxm1, Txnrd3, Ift20, Edem1, Eef2kmt, Fam98a, Cs, Cited2, Rsad2,
Tor2a, Kdelr3, Pif1, Anxa6, Fut1, Pycr1, Bscl2, Trp53inp2, Coro2a, Reep5, Saraf, Tdg, Galnt18, Slc29a3, Tecr, Ivns1abp, Surf4, Fkbp9, Rfng, Gstk1, Slc25a17, ZNF25, Snd1, Pla2g12a, Spink1,
Mospd3, Bhlha15, Mfap4, Galnt4, Rchy1, Eaf1, Ppp2r1b, Slc75a1, Slc38a12, Hmgcr, Birc6, N4bp2, Psme4, Morf4l2, Derl1, Erln, Pgk1, Tmed2, Hps1, Edem2, Mxd3, Kyat3, Amotl1, Napa, Agpat3,
Mlec, Lrrc52, Ormdl3, Slc7a4, Cib4, Phgdh, Vcp, Arhgap11a, Pi4k2b, Mettl1, Canx, Sec24d, Ehd1, Slco3a1, Rcn1, Map7d1, Maged1, Slc35b1, Sec31a, Tceal8, Pgm3, Angptl7, Mtmr4, Gbf1, Tmem183a,
Gmppb, Ctns, Rabepk, Sfxn1, B3galt4, Nans, Slc39a14, Rhobtb3, Slc44a4, Sdf2l1, Phlda1, Asb11, Kdm1b, Otud3, Ankdd1a, Olfm2, Rgs7bp, Pex11g, Sec61a1, Nuggc, Gorasp2, Ano6, Aspm, Erp44, Mtcl3,
Ap2a2, Tmem167, Tuba1c, Hsd3b7, Riok3, Ank, Orai3, Ywhah, Sec13, Dnaaf3, Tm9sf1, Wipi1, Ssr3, Dynll1, Serp1, Spcs2, Chpf2, Yipf2, Tmem258, Abcb6, Ubxn4, Sgk1, Srm, Bop1, RHCE,
Tspan5, Rragd, Npdc1, Pdxdc1, Tmem139, Gars1, Bdh1, Tdrd5, Rgs2, E2f1, Jtb, Atp2a2, Cog8, Eif3b, Ccnd1, Cystm1, Cyp20a1, Erp29, Ctsz, Dach1, Card14, Osbpl5, Papss2, Derl3, Kbtbd11,
Ergic1, Blzf1, Tmem38a, Mpp2, Dap, Spink5, Pld3, ZNF791, Zbtb7a, Or10s1, Pfkfb4, Cpox, Espnl, Il11ra1, Sgms2, Aacs, Ppp5c, Pdlim2, Pabpc4, Entpd7, Sar1a, H1f0, Slc39a11, Chst12, Cdipt,
Calr, Arfgef3, Larp4, Zcchc17, Pdia6, Zbtb16, Asl, Fem1a, Acad8, Crlf1, Spc25, Ficd, Fdps, Stt3b, Mapk1, Rev3l, H6pd, Lpar5, Mrpl10, Snorc, Rnf185, Mpi, Lman1, Sel1l, Tacr3,
Nsmce3, Cnot11, Sec22b, Tex26, Ggt1, Dnajc1, Stat2, Arid3a, Uggt1, Tmed10, Prrc1, Igfbp2, Map3k13, Cdk18, Lrrc3b, Tkfc, Osgin1, Abhd17a, Gcdh, Tex2, Pdia3, Lztr1, Slc7a8, Slc39a7, Igf2r,
Dhcr7, Eif2ak3, Ppif, Sytl1, Pirt, Dnah10, Acbd5, Doc2b, Susd2, Mpst, Tnnt2, Clcn3, Got1, Samd12, Kcnk3, Timp4, Pole4, Bcat2, Ptchd1, Polr3g, Golt1b, Idh2, Aass, Sh3bgr, Asns,
Atf6b, Prr14l, Cilk1, Ifi30, Bcl2l15, Dnajc3, Ccn5, Trpv5, Fzd5, Tac1, Bst2, Ttc13, Cdc25a, Nudt4, Dcaf4, Ucp2, Glg1, Trpv6, Rab26, Vegfa, Cgref1, Adk, Rnasek, Larp1, Melk,
Slc39a10, Mxd4, Tent5c, Myo1d, Cacnb3, Zfp106, Gga2, Kat2a, Eef1g, Fasn, Birc5, Grn, Sec63, Msmo1, Sec23b, Tbl2, Tsc22d3, Edem3, Ssr1, Tmed3, Pals2, Chst13, Magt1, Btg2, Sin3b,
Bcl2l2, Gapdh, Bckdk, Ncapg, Atp6v0c, Prss53, Apof, Prkcd, Aldh7a1, Man1a, Mpp1, Calu, Fkbp5, Hdlbp, Scyl1, Hid1, Gmppa, S1pr3, Arf4, Taf13, Armcx3, Ccbe1, Selenok, Yipf5, Gatc,
Cd320, Gcat, Vps25, Zfp697, Insig1, Rab1a, Ppp1r10, Tfap2a, Cmpk2, Sec23a, Pelo, Lmf1, Xpot, Usp48, Hsp90b1, Amigo3, Atf4, Rab4b, Dnajb11, Olig3, Cldn3, Ggt6, Macrod1, Cdk2ap2, Gnat2,
Pkd2l1, Copb2, Hapln4, Creb3l4, Nucb1, P4hb, Manf, Tbc1d9b, Dcxr, Sack1d, Slc25a10, Tmed9, B4galt6, Mthfd2, Golga1, Oxr1, Bet1, Suco, Syvn1, Cxxc4, P2rx6, Asph, Wfdc3, Atp13a2, Mat2a,
Dclre1b, Pdzk1, Lamc2, Sec11c, Crybg2, Cars1, Nle1, Rhbdl2, Surf6, Itpripl1, Actg1, Pdp2, Slc33a1, Prkaa2, Irak1, Dnase1l2, Adi1, Rnf130, Selenos, Ank3, Copz1, Erlin1, Ccdc127, Eprs1, Hyou1,
Nxnl2, Suox, Fam114a1, Smim14, Rasd1, Ropn1l, Copa, Bsg, Pitpnm2, Slc6a9, Tent5a, Dlgap3, Rpn1, Slc25a44, Arfgap3, Gabra4, Selenof, Stk25, Mme, Ccdc160, Trafd1, Rhoq, Tmem165, Sec61g, Golga3,
Mboat2, Ufm1, Ckap4, Aldh6a1, Nrip1, Tmem50b, Pappa2, Med22, Hmgcs1, Cope, Necap1, Uqcrfs1, Aldh18a1, Creld2, Jund, Serinc3, Ephb6, Nde1, Rusf1, B4galnt1, Sparc, Uso1, Ube2q1, Pgam1, Cdca3,
Copg1, Adprh, Rwdd2b, Plcxd2, Ostn, Pimreg, C2cd4a, Cobll1, Plpp5, Rrm2, Ggcx, Cisd1, Sec24a, Gfpt1, Atg9b, Odc1, Gipc2, Slc26a4, Spty2d1, Eef1akmt3, Rrbp1, Sec23ip, Spag5, Pls1, Agr2,
Herpud1, Ano10, Ttc39a, Ttc39c, Dnajb9, Lrrc59, Rhbdd3, Kdelr2, Gltp, Cln5, Gnmt, Tinagl1, Arfip2, Rnh1, Eya3, Mapk13, Morc4, Pdia4, Cdr2, Pgap2, Catsperd, Atp6v0a2, Top2a, Kcnn4, Slc37a4,
Mcoln2, Stk39, Arg2, Hspa13, Srprb, Acaa2, Vps52, Krtcap2, Fkbp11, Ssr4, Copz2, Kcnk1, Scamp1, Gchfr, Fah, Becn1, Iffo2, Col1a1, Dclk3, Mfhas1, Ppic, Tmem117, Atp1b1, Atp6v1c2, Mast2,
Trabd, Gale, Nucb2, Tyro3, Bmpr1b, Alg5, Slc37a3, Perp, Ppib, Cdv3, Ccdc92, Serf2, Bysl, Asrgl1, Svip, Jpt2, Ngly1, Slc2a12, Mcfd2, Gpr155
